# SLC35A4

Organism: Homo sapiens
Source: CM4AI KOLF21J CRISPRi Gene Perturbation Atlas, Harmonizome

Up-regulated genes (260):
ABCA4, ABCC11, ABCG5, ADAM18, ADAT3, ADRB1, AKAP6, AKNAD1, AKR1C1, ALDH1A2, ALX1, AMDHD1, AMN, ANAPC16, ANGPTL5, ASB2, ASB4, ASB9, ATP5F1B, BMP5, BPIFC, BRD1, BTN2A2, BTNL8, C10orf67,
C1R, C7, CA7, CABP5, CABS1, CACNA2D4, CALCOCO2, CALCRL, CARD18, CASQ1, CBY1, CCDC166, CCDC185, CCDC42, CCDC90B, CCDC9B, CCL27, CCR9, CD8A, CFP, CHST13, CHST8, CLEC2A, COPZ2, CPLX1,
CPSF3, CRHBP, CRX, CRYBB3, CRYGN, CTXN2, CXCL16, CYP1A1, CYS1, DIPK1B, DLX3, DNAAF19, DNASE1L1, DNASE2, DPPA3, DRC1, DRC5, DYDC1, DYNLRB2, EBF3, ECM1, EFCAB12, ELOA2, EMC3, EMP1,
ENTHD1, ENTPD5, ERAS, F2, FAHD1, FAM204A, FAM240C, FAM81B, FGD1, FGF16, FLOT2, FOXD1, FOXI2, GALNT5, GGTA1, GJA3, GOLGA8M, GP1BB, GPR21, GPR27, GPR52, GPR6, GREM1, GTF2A2, GUCY2D,
GYG2, H4C13, HBA1, HBE1, HNF1B, HOXB2, HPD, HTR1E, HTT, IDO2, IGFBP7, IGFL3, IMPG2, IQCE, IRF4, IRF8, ITGA11, KCND3, KCNS1, KLHL35, KLK11, KLLN, KLRF2, KRT222, KY,
LARGE1, LCT, LGSN, LMNTD2, LURAP1L, LY6H, MAMDC4, MAP1LC3C, MAP2K7, MAP3K20, MARCHF9, MFSD8, MINAR2, MLLT6, MMP28, MOK, MS4A1, MT2A, MUC1, MUSTN1, MYH13, NAA11, NANOS3, NR4A3, NUTM2A,
NWD1, NYAP2, OLIG1, OR10A2, OR14K1, OR1L8, OR2AG1, OR4K1, OR52E5, OR56A4, OR56B1, OR56B2, OR6B1, OR9H1, OSBPL10, OSBPL2, OVOL3, OXGR1, PARP6, PASD1, PCDHA3, PCDHAC1, PCDHB11, PGR, PITPNM2,
PKD1L1, PLEK2, PLEKHG7, PLGLB1, PLGLB2, PLN, PPP1R14C, PPP1R42, PRB4, PRG4, PRKRIP1, PRR15L, PRSS21, PRSS57, PTPRB, PTRH1, PXT1, RAET1G, RASA4, RGPD3, ROPN1B, RPL23, RPP38, RSPO3, SAA2,
SAMD11, SCNN1D, SDR16C5, SERPINB3, SERPINE3, SERPINH1, SGCA, SH2D1B, SLC15A5, SLC22A7, SLC26A4, SLC35D3, SLCO1A2, SMIM17, SNAI2, SOSTDC1, SOX18, SPATA31H1, SPINK6, SPINK9, SPRN, SQOR, SRGAP2, STAT3, STON2,
STYXL2, SULT1A2, SULT1C3, SYCP1, TAPBPL, TAS2R3, TCEA3, TDRD1, TES, TEX38, TEX53, TGM3, TGM4, TMEFF2, TMEM217, TMEM86B, TNIK, TNNI1, TPPP, TREML1, TSPAN16, ULBP1, UNC13C, USP26, VGLL3,
VSX2, VWA3A, VWC2, WFDC1, YEATS4, ZAP70, ZC2HC1B, ZC3H11D, ZNF300, ZNF706
